Silenced gene: MRPS16
Species: Homo sapiens
Database: CM4AI KOLF21J CRISPRi Gene Perturbation Atlas, Harmonizome

Up-regulated genes (276):
AADACL3, AKNAD1, AMPD2, ANGPTL6, ANKRD34A, ANKRD46, APOE, APRT, AQP7, ASB10, ASCL1, BABAM1, BAP1, BEST3, BMP3, BPIFC, BTNL9, BUB1, C11orf16, C17orf113, C3AR1, CABCOCO1, CANT1, CAPSL, CAVIN4,
CBX8, CCNJL, CCT6A, CD5L, CD6, CD7, CDH5, CDK18, CDX2, CELF3, CEP135, CGB1, CHAD, CHST7, CKS2, CLEC6A, CLEC7A, CLN6, CLXN, CMTM5, COG7, COPS8, COX7A2L, CPSF4L, CXCR6,
CYP26B1, DCAF7, DDX53, DEFA5, DHX33, DIRAS1, DNASE2B, DPM2, DRC5, DSG1, EAPP, EEF1A1, EGFLAM, EIF3L, EIF4E1B, EMC6, ERAS, ERI2, ESPNL, ESYT2, FAIM2, FAM228A, FAM81A, FGB, FGF6,
FGL2, FOXD1, FUT3, GAL, GALNT15, GFPT1, GIPC3, GLIPR1, GLOD5, GLT1D1, GOLGA5, GOLGA8K, GPR6, GPSM2, GSTM5, GTF2F2, H1-6, H3-7, HAVCR1, HMGCS2, HNF4A, HSPD1, IDO2, IFIT1, IFIT1B,
IL17B, INHBE, ITIH2, ITSN1, KBTBD4, KCNE4, KCNJ9, KCNK1, KIF2C, KIF4B, KLF4, KLKB1, KPNA2, KRT222, KRT3, LHFPL7, LHX3, LRRK2, LYZL1, MAMLD1, MCF2L2, MEIG1, MGP, MIXL1, MPHOSPH10,
MS4A12, MTX1, MUC1, MUC13, MUC17, MUC6, MYH13, MYOC, NANOS3, NCF1, NCR3, NDUFB7, NDUFS7, NECAB1, NELFA, NEUROG3, NIPSNAP2, NLRP7, NOS3, NPBWR1, NRIP3, NSA2, ODAPH, OLAH, OLIG3,
OR10A2, OR51G2, OR56A3, OR5H2, OR9H1, OTUD6A, P2RX2, P2RY6, PAM16, PBOV1, PCDHB6, PCDHB8, PCDHGA7, PCDHGB4, PDE6A, PDIA2, PIGW, PKDREJ, PLAAT3, PLXDC2, POLD2, POU2AF1, POU4F1, PRB4, PRH2,
PRODH2, PRSS37, PRSS57, PSMC6, PTCHD3, PTCRA, PVRIG, PYCR1, R3HDML, RAB11FIP3, RAB5IF, RALYL, RAX2, REN, RGS11, RGS4, RHOA, RIC8A, RNASE7, RNF17, RPL10, RPL13, RPL13A, RPL15, RPL27A,
RPL29, RPL4, RPS10, RPS12, RPS13, RPS14, RPS17, RPS2, RPS20, RPS21, RPS5, RPS9, RPSA, RTL8B, RWDD4, SAMD5, SCG2, SEPTIN6, SERINC4, SFT2D1, SFTPB, SH3BP4, SH3GL1, SIM1, SIRPB2,
SLC17A1, SLC38A6, SLC4A7, SLC6A17, SLC7A14, SLC7A9, SLX1B, SMPD3, SNTG2, SNX18, SOSTDC1, SPATA4, SPDYE2B, SPRR1B, SS18, SVOP, TACR2, TAS1R2, TBCD, TBX20, TDP1, TEKT5, TEX48, TFE3, THTPA,
TIE1, TMED4, TMEM100, TRIM50, TRIM60, TRPV5, TTC17, UBE2C, UBE2S, UNC5C, VAC14, VCX3B, VSIR, WDR87, WLS, WNT11, XCR1, YIPF7, ZAR1L, ZNF175, ZNF324B, ZNF329, ZNF541, ZNF574, ZNF845,
ZPBP2
